Set: CPC001 HCC515 24H-ml 3163-10.0
Species: Homo sapiens
Database: Enrichr library LINCS L1000 Chem Pert
Set type: genes differentially expressed after treatment with a drug or compound
Resource: https://clue.io/

Up-regulated or higher (150):
- TMEM131L (transmembrane 131 like)
- IGHMBP2 (immunoglobulin mu DNA binding protein 2)
- CYP2R1 (cytochrome P450 family 2 subfamily R member 1)
- LGALS8 (galectin 8)
- MMP2 (matrix metallopeptidase 2)
- NFKBIE (NFKB inhibitor epsilon)
- TMEM161A (transmembrane protein 161A)
- GMFB (glia maturation factor beta)
- PLPBP (pyridoxal phosphate binding protein)
- GOLT1B (golgi transport 1B)
- KIR3DL1 (killer cell immunoglobulin like receptor, three Ig domains and long cytoplasmic tail 1)
- EPHX2 (epoxide hydrolase 2)
- MOG (myelin oligodendrocyte glycoprotein)
- LGR4 (leucine rich repeat containing G protein-coupled receptor 4)
- DTNA (dystrobrevin alpha)
- TOMM34 (translocase of outer mitochondrial membrane 34)
- ANK1 (ankyrin 1)
- CPNE6 (copine 6)
- VAMP4 (vesicle associated membrane protein 4)
- OPA1 (OPA1 mitochondrial dynamin like GTPase)
- EI24 (EI24 autophagy associated transmembrane protein)
- P2RY2 (purinergic receptor P2Y2)
- OR10J1 (olfactory receptor family 10 subfamily J member 1)
- NPRL3 (NPR3 like, GATOR1 complex subunit)
- IL22RA1 (interleukin 22 receptor subunit alpha 1)
- NR0B2 (nuclear receptor subfamily 0 group B member 2)
- ARID4B (AT-rich interaction domain 4B)
- RPAIN (RPA interacting protein)
- GTPBP8 (GTP binding protein 8)
- TBC1D1 (TBC1 domain family member 1)
- TM6SF1 (transmembrane 6 superfamily member 1)
- NR0B1 (nuclear receptor subfamily 0 group B member 1)
- NPR1 (natriuretic peptide receptor 1)
- DECR2 (2,4-dienoyl-CoA reductase 2)
- NCAPD2 (non-SMC condensin I complex subunit D2)
- FZR1 (fizzy and cell division cycle 20 related 1)
- ITGB1BP1 (integrin subunit beta 1 binding protein 1)
- DNMT1 (DNA methyltransferase 1)
- TMPRSS3 (transmembrane serine protease 3)
- ATN1 (atrophin 1)
- SULT1E1 (sulfotransferase family 1E member 1)
- KCNJ5 (potassium inwardly rectifying channel subfamily J member 5)
- SNX11 (sorting nexin 11)
- KLK8 (kallikrein related peptidase 8)
- CDH3 (cadherin 3)
- SPICE1 (spindle and centriole associated protein 1)
- PSORS1C2 (psoriasis susceptibility 1 candidate 2)
- CAST (calpastatin)
- LOXL2 (lysyl oxidase like 2)
- OGT (O-linked N-acetylglucosamine (GlcNAc) transferase)
- MPP3 (MAGUK p55 scaffold protein 3)
- KRT5 (keratin 5)
- TAFAZZIN (tafazzin, phospholipid-lysophospholipid transacylase)
- CLIP1 (CAP-Gly domain containing linker protein 1)
- TGM2 (transglutaminase 2)
- TCP10L3 (t-complex 10 like 3 (pseudogene))
- NCKAP1 (NCK associated protein 1)
- AKR1A1 (aldo-keto reductase family 1 member A1)
- CXCL2 (C-X-C motif chemokine ligand 2)
- MARS1 (methionyl-tRNA synthetase 1)
- MAP2K7 (mitogen-activated protein kinase kinase 7)
- DNM1L (dynamin 1L)
- PRKX (protein kinase cAMP-dependent X-linked catalytic subunit)
- ZNF10 (zinc finger protein 10)
- BCL7C (BAF chromatin remodeling complex subunit BCL7C)
- P2RY13 (purinergic receptor P2Y13)
- TM4SF1 (transmembrane 4 L six family member 1)
- ENPP1 (ectonucleotide pyrophosphatase/phosphodiesterase 1)
- CCKBR (cholecystokinin B receptor)
- HTATIP2 (HIV-1 Tat interactive protein 2)
- LGI2 (leucine rich repeat LGI family member 2)
- TAPBPL (TAP binding protein like)
- BNIP3 (BCL2 interacting protein 3)
- WWC2 (WW and C2 domain containing 2)
- APMAP (adipocyte plasma membrane associated protein)
- ITPR1 (inositol 1,4,5-trisphosphate receptor type 1)
- NPBWR2 (neuropeptides B and W receptor 2)
- CXCR5 (C-X-C motif chemokine receptor 5)
- FGFR4 (fibroblast growth factor receptor 4)
- NRIP3 (nuclear receptor interacting protein 3)
- TJAP1 (tight junction associated protein 1)
- CPOX (coproporphyrinogen oxidase)
- GFUS (GDP-L-fucose synthase)
- DEFB1 (defensin beta 1)
- IL16 (interleukin 16)
- SMPD1 (sphingomyelin phosphodiesterase 1)
- FSD1 (fibronectin type III and SPRY domain containing 1)
- CUL9 (cullin 9)
- SIGLEC8 (sialic acid binding Ig like lectin 8)
- HAVCR1 (hepatitis A virus cellular receptor 1)
- MPZL1 (myelin protein zero like 1)
- CEP76 (centrosomal protein 76)
- COPS8 (COP9 signalosome subunit 8)
- BRD3OS (BRD3 opposite strand)
- CCND2 (cyclin D2)
- FAM234B (family with sequence similarity 234 member B)
- RPL28 (ribosomal protein L28)
- ARHGEF4 (Rho guanine nucleotide exchange factor 4)
- ENDOU (endonuclease, poly(U) specific)
- CPD (carboxypeptidase D)
- YME1L1 (YME1 like 1 ATPase)
- SASH3 (SAM and SH3 domain containing 3)
- NRXN2 (neurexin 2)
- ASB4 (ankyrin repeat and SOCS box containing 4)
- TMEM230 (transmembrane protein 230)
- NPM1 (nucleophosmin 1)
- KCNK15 (potassium two pore domain channel subfamily K member 15)
- KDM4A (lysine demethylase 4A)
- NEUROD6 (neuronal differentiation 6)
- LMO4 (LIM domain only 4)
- COPS7B (COP9 signalosome subunit 7B)
- ZBTB24 (zinc finger and BTB domain containing 24)
- ASPN (asporin)
- LHCGR (luteinizing hormone/choriogonadotropin receptor)
- ZNF783 (zinc finger protein 783)
- KPNB1 (karyopherin subunit beta 1)
- PRDM16 (PR/SET domain 16)
- SFRP1 (secreted frizzled related protein 1)
- MLEC (malectin)
- IDH3A (isocitrate dehydrogenase (NAD(+)) 3 catalytic subunit alpha)
- IGFALS (insulin like growth factor binding protein acid labile subunit)
- FERMT2 (FERM domain containing kindlin 2)
- IQGAP1 (IQ motif containing GTPase activating protein 1)
- PCBD1 (pterin-4 alpha-carbinolamine dehydratase 1)
- IER3 (immediate early response 3)
- PDIA5 (protein disulfide isomerase family A member 5)
- HLA-DRA (major histocompatibility complex, class II, DR alpha)
- TADA3 (transcriptional adaptor 3)
- STK38 (serine/threonine kinase 38)
- ZNF33B (zinc finger protein 33B)
- ADGRG1 (adhesion G protein-coupled receptor G1)
- XPNPEP1 (X-prolyl aminopeptidase 1)
- TCP11L1 (t-complex 11 like 1)
- INF2 (inverted formin 2)
- BIRC5 (baculoviral IAP repeat containing 5)
- TAX1BP1 (Tax1 binding protein 1)
- WSB1 (WD repeat and SOCS box containing 1)
- MEAK7 (MTOR associated protein MEAK7)
- PRDM10 (PR/SET domain 10)
- ACD (ACD shelterin complex subunit and telomerase recruitment factor)
- RBKS (ribokinase)
- BTG1 (BTG anti-proliferation factor 1)
- KCTD7 (potassium channel tetramerization domain containing 7)
- PRPSAP2 (phosphoribosyl pyrophosphate synthetase associated protein 2)
- ITGBL1 (integrin subunit beta like 1)
- ISL1 (ISL LIM homeobox 1)
- RNF19B (ring finger protein 19B)
- DOCK6 (dedicator of cytokinesis 6)
- CDC14B (cell division cycle 14B)
- ABCB6 (ATP binding cassette subfamily B member 6 (LAN blood group))

Down-regulated or lower (117):
ABCC3, ABHD2, ABLIM1, ACACB, ADAM28, ADAMTS7, ADAP2, ADCY2, ADD3, AHNAK, AKR1C1, ALDH6A1, ANXA11, AOAH, AP1M2, APBA1, ARHGAP15, ARHGAP35, ARHGEF6, ARID1A, ARTN, ASMT, ATF4, ATP2C1, ATP6V1F,
ATXN7L1, B4GALT7, BABAM2, BCAT1, BEND5, BEX4, BLNK, BTC, CACNA1E, CALCB, CALCOCO1, CALML4, CASP10, CASP2, CAV2, CCDC22, CCNF, CD59, CD6, CEBPE, CENPM, CENPS, CEP83, CFLAR, CIB2,
CLDN7, COMT, CPNE6, CSNK2A1, CSPG4, DICER1, DLEC1, DSP, E2F4, EBAG9, EGR4, ELK4, EMC7, ERBB3, ERC2, ERG, ESR1, ESS2, EVPL, FAM13A, FAM163A, FAM215A, FBL, FDPS, FGFR2,
FOS, GAR1, GAS2, GATA3, GPRASP3, GULP1, HCN2, HLF, HLTF, KCNJ5, KDELR2, KLHL21, LDHC, LINC00588, LST1, NTRK2, NXT1, PAN2, PLP1, PLXDC1, PLXNA1, PPIG, PTGDR2, PTPRCAP, RFPL2,
RGS5, RPL18, SGF29, SIKE1, SLC22A1, SLC3A2, SSTR3, ST3GAL5, SZRD1, TIMELESS, TMEM267, YJU2, ZNF287, ZNF821, ZNF83, ZNF862, ZNF91
